Set: CPC001 VCAP 6H-dihydro-beta-tubaic acid-10.0
Species: Homo sapiens
Database: Enrichr library LINCS L1000 Chem Pert
Set type: genes differentially expressed after treatment with a drug or compound
Resource: https://clue.io/

Up-regulated or higher (5):
- IREB2 (iron responsive element binding protein 2)
- GZMH (granzyme H)
- KCNJ12 (potassium inwardly rectifying channel subfamily J member 12)
- DDX19A (DEAD-box helicase 19A)
- APOBEC3B (apolipoprotein B mRNA editing enzyme catalytic subunit 3B)

Down-regulated or lower (2):
L1CAM, CD3E
